RPS27
Homo sapiens, CM4AI KOLF21J CRISPRi Gene Perturbation Atlas, Harmonizome

Up-regulated genes (295):
ABCA2 ABCB9 ABHD1 ACSM3 ACTG2 ACTN2 ACTRT3 ADAM33 ADAMTS4 ADGRB1 ADGRL4 ADORA1 AGA AGBL4 ALDH1A2 ALKAL2 ANGPT4 ANKRD44 AQP4 ARHGEF4 ARVCF ASNS ATP6AP1 BAHCC1 BATF2
BCORL1 BOLL BOP1 BTBD17 BTNL8 C12orf42 C1orf74 CABP5 CALR3 CAPN13 CARMIL2 CATSPERE CCDC60 CCDC71L CCNC CD52 CD86 CEP72 CERS3 CFAP276 CFAP53 CFAP91 CHCT1 CHGB CHMP1A
CHRNA4 CHRNB4 CHST5 CKMT1B CLCF1 CLCN2 CLIC6 CLTRN CMTM6 CNDP1 CNGB3 COL19A1 CPSF4L CRLF2 CRYAB CYP4V2 CYSTM1 DAW1 DCLK2 DCST1 DDT DHRS2 DLGAP3 DNAJB2 DPPA5
DUOX1 DUSP1 DUSP7 DYNLT2 ECEL1 EFHC1 EGFL8 EMILIN1 EMILIN2 EML1 ENKD1 ESRRB EVL EXO5 FAM131B FAM167B FAM86B2 FAT2 FBRS FBXO30 FLNC FXYD2 FZD9 GABRA1 GABRG2
GADD45G GALC GBX1 GDPD4 GET4 GHDC GLIPR2 GNG8 GRHL1 GRIK5 GUCA1A HACD2 HAPSTR2 HCRTR1 HHAT HID1 HINT1 HLA-G HYAL1 IFI16 IFIT1 IFIT5 IFT81 IL17RB IL18
IL1R1 INSYN2B IQCJ ITPR1 JADE2 KANK4 KCNA3 KCNJ11 KCNK4 KCTD11 KDELR3 KDM2A KLHL14 KLHL17 LAMA4 LCN10 LINC02798 LRRC20 LRRIQ1 LRRN2 MAN1A2 MANSC4 MAP4K1 MED15 MEI1
MEI4 MFSD6L MGARP MGAT4B MICALL2 MIXL1 MKRN2OS MMP26 MOB3C MS4A12 MXRA5 MYMX NALF2 NANOS3 NECAB3 NEIL1 NEK5 NFIC NPIPA9 NR1I2 NTRK2 NUDT18 OLFM1 OLFML1 OR1R1
OR2A14 OR52A1 OSBPL5 OTUB2 OXT PABPC4L PACSIN3 PARP9 PCDHA4 PCDHGC3 PCP4L1 PCSK1 PELI1 PEX12 PGF PIGO PIP5K1A PLA2G7 PLCXD2 PLIN5 POC1A POTEI PPEF1 PROB1 PRRX2
PRX PSD4 PTGER4 PTK6 RAB3IL1 RAB40A RABGGTA RASD1 RASL11A RASSF10 RBM34 REEP1 REPIN1 REPS2 RGS3 RIPOR3 RPH3A SCARF1 SCN4B SEL1L SELENOT SEPTIN4 SERPINB9 SEZ6 SGMS2
SIRT4 SLC15A3 SLC16A11 SLC22A13 SLC22A2 SLC22A25 SLC71A1 SMAD9 SNAI3 SOX9 SPOCK2 SRM ST3GAL1 STEAP1 STK38 STXBP3 SVOPL SYCP1 SYNGR4 TACR3 TAFA3 TAPBPL TBC1D30 TBX19 TBXT
TCEAL1 THRB TLCD2 TMC3 TMEM123 TMEM167B TMEM221 TMEM258 TNFSF12 TNFSF15 TNK1 TOR1B TOR4A TRAM1L1 TSACC TTLL8 TUBB8 UBE2L5 UBTD1 ULK3 UNC80 UTS2 VSTM5 WAPL WDR5B
WDR88 WHR1 WNT5B XIRP2 ZC2HC1C ZDHHC6 ZNF223 ZNF285 ZNF311 ZNF324B ZNF343 ZNF415 ZNF468 ZNF541 ZNF578 ZNF619 ZNF70 ZNF747 ZNF862 ZSCAN22
